Gene list: CPC018 NPC 24H-niclosamide-10.0
Species: Homo sapiens
Database: Enrichr library LINCS L1000 Chem Pert
Set type: genes differentially expressed after treatment with a drug or compound
Resource: https://clue.io/

Up-regulated or higher (68):
IREB2, CASKIN2, CALU, EIF2B3, CDC5L, EGF, CTTN, COL8A2, ASRGL1, GABBR2, APOA1, CAPG, ST6GALNAC2, ADH5, NPAT, TAF1D, ALPK1, PTPRC, KANSL3, ENDOU, KRT5, PRKAG2, GPR137, HERC6, EPAS1,
APOE, DUT, CYP2R1, KCNF1, SMC1A, ADK, INPP5B, RRP8, ASB4, CDADC1, NSUN6, SIGLEC8, ACOT9, HNF4A, ADSL, ZNF10, CTBP2, GUF1, LOC145678, IMPG1, BBS9, NUDT7, ERLIN1, PTPRF, NUDT21,
TNFRSF11B, OXA1L, DNAAF11, NPR2, TBC1D1, NRG1, GNAT1, B4GALT1, ASF1A, CLCNKB, NPM1, H2BC8, ANKRD12, PRAMEF11, IL6ST, RBM15B, CDHR1, ITGBL1

Down-regulated or lower (60):
- ACTN2 (actinin alpha 2)
- AGRN (agrin)
- AGXT (alanine--glyoxylate aminotransferase)
- AHCYL2 (adenosylhomocysteinase like 2)
- ANXA11 (annexin A11)
- APOE (apolipoprotein E)
- ARHGAP19 (Rho GTPase activating protein 19)
- ARHGAP25 (Rho GTPase activating protein 25)
- ARMC8 (armadillo repeat containing 8)
- ATXN7L1 (ataxin 7 like 1)
- BCL7A (BAF chromatin remodeling complex subunit BCL7A)
- BLOC1S1 (biogenesis of lysosomal organelles complex 1 subunit 1)
- BMAL1 (basic helix-loop-helix ARNT like 1)
- C6orf62 (chromosome 6 open reading frame 62)
- CA12 (carbonic anhydrase 12)
- CCL17 (C-C motif chemokine ligand 17)
- CD7 (CD7 molecule)
- CDK16 (cyclin dependent kinase 16)
- CDKL3 (cyclin dependent kinase like 3)
- CMA1 (chymase 1)
- CNOT8 (CCR4-NOT transcription complex subunit 8)
- COLGALT2 (collagen beta(1-O)galactosyltransferase 2)
- COMT (catechol-O-methyltransferase)
- CRB1 (crumbs cell polarity complex component 1)
- DBP (D-box binding PAR bZIP transcription factor)
- DNAJB2 (DnaJ heat shock protein family (Hsp40) member B2)
- EAPP (E2F associated phosphoprotein)
- EED (embryonic ectoderm development)
- EGFR (epidermal growth factor receptor)
- ERBB2 (erb-b2 receptor tyrosine kinase 2)
- FAM149B1 (family with sequence similarity 149 member B1)
- FAS (Fas cell surface death receptor)
- FBXL12 (F-box and leucine rich repeat protein 12)
- FLJ11292
- FRS3 (fibroblast growth factor receptor substrate 3)
- FUBP1 (far upstream element binding protein 1)
- GABRA4 (gamma-aminobutyric acid type A receptor subunit alpha4)
- GGCX (gamma-glutamyl carboxylase)
- GJB3 (gap junction protein beta 3)
- HNRNPC (heterogeneous nuclear ribonucleoprotein C)
- ISG20L2 (interferon stimulated exonuclease gene 20 like 2)
- KIFBP (kinesin family binding protein)
- KYAT3 (kynurenine aminotransferase 3)
- LINC00574 (long independently transcribed non-coding RNA 574)
- MAP2K5 (mitogen-activated protein kinase kinase 5)
- MTCL1 (microtubule crosslinking factor 1)
- NALF2 (NALCN channel auxiliary factor 2)
- NRIP1 (nuclear receptor interacting protein 1)
- PAGR1 (PAXIP1 associated glutamate rich protein 1)
- PPP1R14B (protein phosphatase 1 regulatory inhibitor subunit 14B)
- PRR34 (PRR34 long non-coding RNA)
- RAB27A (RAB27A, member RAS oncogene family)
- RASGRP2 (RAS guanyl releasing protein 2)
- STAT5B (signal transducer and activator of transcription 5B)
- TIMM17B (translocase of inner mitochondrial membrane 17B)
- TMEM267 (transmembrane protein 267)
- WDTC1 (WD and tetratricopeptide repeats 1)
- YJU2 (YJU2 splicing factor homolog)
- ZNF395 (zinc finger protein 395)
- ZNF862 (zinc finger protein 862)
